# CPC012 HA1E 6H-BRD-K56653679-10.0

Organism: Homo sapiens
Source: Enrichr library LINCS L1000 Chem Pert
Set type: genes differentially expressed after treatment with a drug or compound
Resource: https://clue.io/

Up-regulated or higher (123):
KLHL26 AURKA ITGA4 RETREG2 SMYD3 RIMS2 SLC22A1 PRAMEF11 DLG1 TBC1D16 ADH5 ABO ADRA1A FAM149B1 CCND2 GAPDH BCL6 DNASE1L2 PLXDC1 NRG1 ADAMTS7 HSPH1 SOD2 ATP2A3 PMEPA1
ITGA2B PLXNA1 WASHC3 PRX NEU2 ZZZ3 CACNB2 ATP5MJ RPL18 CCNB2 RFC5 EXTL1 KIAA0509 SSTR3 TGFB2 IVD SERPINB13 RFX1 NQO2 ZNF10 NALF2 NR0B2 HSPG2 BSPRY ALDH3A1
DICER1 CD44 AFF1 RGS5 CA4 ZNF821 AGER ATP8B2 ACOX1 GNB5 SLC29A1 PLSCR2 COPZ2 CEP104 IPPK INPP4A C5 HUS1 MCTP1 ENPP1 DYRK1B IL16 HUNK NRF1 ZP2
PTMA ZNRF4 PBX1 NR4A2 MPZL1 SYTL2 SPINK2 RFPL2 FN1 DNMT1 ZZEF1 IPO7 NREP FASTKD5 ZNF839 TAX1BP1 IGHM PLXNB2 MELK FKBP1A BMP3 KCNA2 GABRQ DYSF ACKR1
PKLR RPA1 PODXL ATP6V0A1 NPEPL1 CASP5 CDC14B PROM1 CDK13 TBC1D1 KLK13 ATXN2L HSP90B1 MNAT1 RREB1 DDX28 HDAC6 TAF1A SOX11 REEP4 ABCD3 PUM3 CEP76

Down-regulated or lower (129):
AAK1, ABCA5, ABCC6, ABCE1, ABCG1, ABLIM1, ACO2, ADH7, ADO, ADRA2A, AGK, AICDA, AIMP2, ALDH7A1, AMBN, ANGPTL2, ARHGAP25, ARID5B, ARL3, ARMC9, ASGR1, ATF7IP, ATP6V0E2, ATXN7L1, BABAM2,
BAX, BBS4, BCL2L1, BLNK, BLOC1S1, BMP7, BNIP3L, CA14, CACNA1I, CBX1, CCDC28B, CCDC93, CCN2, CD55, CDC25B, CDC42BPA, CDT1, CENPE, CENPM, CEP164, CFLAR, CHD4, CHST10, CLXN, COPB2,
CPNE1, CPS1, CPS1-IT1, CPSF1, CREB1, CREBBP, CREM, CRYZ, CSH1, CSN3, CSPG4, CSTF1, CTRL, CTSD, CUL4A, CUL9, CYLD, CYP2A6, CYP2A7, CYP3A43, CYP4F3, DCHS2, DDR1, DDX10, DIAPH1,
DLK2, DNAJB1, DNAJC16, DOT1L, DPP3, DRAM1, EHD3, EVX1, EXO5, FDFT1, FH, FXR1, GAA, GHITM, GPER1, H2BC8, HEG1, HESX1, HRH3, HRK, ITPR1, JMJD6, LYN, MIR9-1HG, MUC1,
MYO10, NMT1, OPLAH, PCGF2, PHKG2, PIK3R4, PLSCR3, PPARG, PPOX, PRKAR1A, PRKAR1B, PSMA7, PSMD2, PSMD9, RAC2, REX1BD, RLBP1, RSRP1, SFN, SLC25A14, SORBS3, SPR, STAT3, STX1A, TBC1D31,
TMCO1, TRAK2, TWF2, WASHC5
